Organism: Homo sapiens
Source: Harmonizome dataset NIBR DRUG-seq U2OS MoA Box Gene Expression Profiles
Set type: drug perturbation
Association: gene-drug perturbation associations by differential expression of gene following drug perturbation
Measurement: gene expression by RNA-seq

Increased expression (24):
- MT2A (metallothionein 2A)
- TIMP1 (TIMP metallopeptidase inhibitor 1)
- DHRS2 (dehydrogenase/reductase 2)
- ATP6V0B (ATPase H+ transporting V0 subunit b)
- KISS1 (KiSS-1 metastasis suppressor)
- HMGA1 (high mobility group AT-hook 1)
- MT1E (metallothionein 1E)
- EEF1D (eukaryotic translation elongation factor 1 delta)
- HRNR (hornerin)
- MYL12B (myosin light chain 12B)
- CCDC85B (coiled-coil domain containing 85B)
- VGF (VGF nerve growth factor inducible)
- CLPTM1L (CLPTM1 like)
- GPX4 (glutathione peroxidase 4)
- TGM2 (transglutaminase 2)
- NNMT (nicotinamide N-methyltransferase)
- ARPC1B (actin related protein 2/3 complex subunit 1B)
- IL18 (interleukin 18)
- RPL28 (ribosomal protein L28)
- POLR2L (RNA polymerase II, I and III subunit L)
- RPLP2 (ribosomal protein lateral stalk subunit P2)
- CXCL8 (C-X-C motif chemokine ligand 8)
- MYL12A (myosin light chain 12A)
- TMSB10 (thymosin beta 10)

Decreased expression (30):
- SERPINH1 (serpin family H member 1)
- TMSB4X (thymosin beta 4 X-linked)
- COL1A1 (collagen type I alpha 1 chain)
- KRT75 (keratin 75)
- FSCN1 (fascin actin-bundling protein 1)
- EDN2 (endothelin 2)
- CRYAB (crystallin alpha B)
- ID1 (inhibitor of DNA binding 1)
- PDLIM1 (PDZ and LIM domain 1)
- TAGLN (transgelin)
- CALB2 (calbindin 2)
- COL16A1 (collagen type XVI alpha 1 chain)
- SUGCT (succinyl-CoA:glutarate-CoA transferase)
- AP1M2 (adaptor related protein complex 1 subunit mu 2)
- TUBB (tubulin beta class I)
- TPM1 (tropomyosin 1)
- EEF1A2 (eukaryotic translation elongation factor 1 alpha 2)
- CNN1 (calponin 1)
- CRABP2 (cellular retinoic acid binding protein 2)
- KLK6 (kallikrein related peptidase 6)
- LCTL (lactase like)
- SDC1 (syndecan 1)
- TRIP6 (thyroid hormone receptor interactor 6)
- ADGRG1 (adhesion G protein-coupled receptor G1)
- OLFML3 (olfactomedin like 3)
- RAB11FIP1 (RAB11 family interacting protein 1)
- CCDC80 (coiled-coil domain containing 80)
- LY6K (lymphocyte antigen 6 family member K)
- SPARC (secreted protein acidic and cysteine rich)
- TCF7L1 (transcription factor 7 like 1)

Set: BF-52-HF07_10uM
Dose=10uM, APOA1 Expression Enhancers;BRD2/3/4/T BET familiy inhibitor;BRD4 inhibitor targeting BRD4 (Novartis, 24871506)
Link: https://pubchem.ncbi.nlm.nih.gov/compound/24871506
